Organism: Homo sapiens
Source: Enrichr library L1000 Kinase and GPCR Perturbations
Set type: genes differentially expressed after knockdown, knockout, mutation or overexpression of the named gene
Resource: https://clue.io/

Up-regulated or higher (300):
HMX1 RAD51D PMS2P1 SLC2A11 AMN CGGBP1 TIMM44 CRYBB2P1 GIPR TAS2R7 RCE1 ADRA1D PTGES2 NMT1 KRI1 OGT SYT12 RFXAP CHMP6 P3H3 PPME1 FMO4 GH2 KRT33B FAM3A
MTMR10 ERAP2 LRPPRC KRT85 USP2 SCT ZNF286A MKS1 UBE2V2 SMC6 EXOC6B MGAT1 SPTBN5 FUT7 ASMT MGAT5 SLC16A8 POPDC2 NSUN7 NPFFR1 PCBD1 MKRN3 EBP H3-4 FOXP3
KLHL18 AHI1 SHCBP1L MAP3K7 EDN2 SPATA1 PSAP NOX5 RBMY2FP CAPN10 ISG20L2 FASTKD2 SEMA3F SIGLEC8 RANBP10 HPS6 ADRB2 B2M GRK1 BIRC3 RFC1 MMP25 TTLL5 ZMYND10 MAPK8IP3
HERC4 LOC100131532 CACNA1B CABP2 RBMXL2 BIN3-IT1 COL4A4 LCAT SLC6A11 BRF1 RASGRP2 CHIA PAXBP1 RASA4 VARS1 SETDB1 BCAT2 ZXDB FASTK WDR25 BICC1 CCT8 AVPR2 RAP1GDS1 OGA
ANKZF1 LMAN2L ZNF688 NCOR2 OPRL1 ACTL7B COL19A1 SLC18A3 POM121 PDGFB GNL3LP1 RAF1 CPS1-IT1 HIC1 TNS4 PARP11 CCT5 RPL15 MNS1 ADCYAP1R1 TLE6 PTMS STAG3L1 EFR3B SLC5A7
SEC14L3 SPO11 KCNJ5 SSX1 BSG CRYGB MRPS12 SULT1C2 ZNF471 FSHB ART1 RAPSN ALOX12B ST3GAL5 TMEM258 ZFR2 SORT1 HSPE1 BCKDK F9 OR2J2 SPDEF NR5A1 N4BP3 ESRRA
ANTXR1 FHIP2B GLP1R SHH LHB CS DUSP8 DDO SPEF1 LTB4R TONSL NPR3 PLCG2 PDHA2 PCDH11X ACHE OR3A2 LOC100507424 XCR1 RXFP3 RHOT2 GPAA1 KLF3-AS1 COLQ ELP6
BAZ2B KCNA10 RECQL5 SUGP2 ROBO4 CFAP410 BOK ANKMY1 P3H1 GDF2 TNKS RDH8 NEU2 HIP1 KLKB1 SAA3P BMP3 L3MBTL1 CDKN2A-AS1 GLP2R RACK1 CHPF LARP4B RABGGTA CTAGE1
CDC14A HDAC6 SLC12A4 TP53TG5 PIERCE1 PTPRJ TRMO GTF2E2 RPL3 ARFGEF2 SNRNP70 TRADD OR51E2 RPL12 LFNG ERCC4 FAM182B AARS1 FAIM SCARB1 KCNA4 LMX1B DDX28 NSUN5P2 PDCD6
CCDC134 DYM PNPLA2 PIP4K2B NENF FGF22 IKZF4 DNAJB12 CEP131 GSR CRACDL NRDE2 HR PCDH1 ADAMTS13 GFER SFI1 KIAA1654 CNPY4 LOC100129648 TSC22D3 FKBP2 SLC38A12 IFNA17 GBF1
NUBP2 SLC1A4 VPS53 AGAP2 CSTA ZBTB22 POU6F1 ITPK1 CRX EPN1 ABCB11 CAVIN3 HSPA12A TBKBP1 DDX51 IRF7 POU2F2 PLPP2 NOP14-AS1 ADAMTS8 FLT3 TASL B4GALT7 GALR2 PKMYT1
SFSWAP RIN1 PYGO1 ABCG4 KIF17 AOC4P STMN3 EBLN2 ATXN3 MRPL48 FGF8 GPR4 ATP4B GGTLC2 DNAH17 MAPK4 SPP2 CCDC57 HOXD9 MBL1P SIRPB1 RIPOR2 LOC100134713 FARP2 TAFAZZIN

Down-regulated or lower (300):
AAK1, AAMP, ABCD2, ABCD4, ACSF2, ADAM18, ADAMTS3, ADCY1, ADI1, ADRB1, AKAP6, ANAPC10, ANKH, ANKRD2, ANXA2, APH1A, APOM, AQR, ATAT1, ATP1A3, BACE1, BAZ2A, BCL2A1, BCL2L1, BFSP2,
BICDL1, BTN2A2, C10orf88, C1orf50, C5AR2, CABP5, CACNB1, CACNG5, CALML3, CAMK2A, CAPN2, CARD10, CASQ1, CCDC82, CCL25, CCR7, CD207, CD3D, CD3E, CD55, CDC27, CDKL1, CEP250, CH25H, CLEC4M,
CMA1, CNGB3, COIL, COPS4, CREBBP, CTDNEP1, CXCL11, CYLC1, CYP2C19, DCAF1, DCAF17, DDAH1, DDIT3, DDX25, DDX43, DDX47, DENND4A, DEXI, DHX40, DHX8, DIAPH2-AS1, DLGAP1, DPH5, EDEM1, EIF2B5,
EMC2, ERC2, ERCC3, EXT1, F2RL2, F2RL3, FAIM2, FAM120C, FAM186A, FAM32A, FAM66D, FBXO38, FBXO41, FGF23, FLJ13224, FOXN2, FRS3, GABRG3, GAN, GAP43, GAPDH, GDF15, GDF9, GFI1B, GLUD2,
GMEB1, GNG13, GOLGA8G, GP6, GPR135, GPR45, GPR75, GPR85, GRIN2D, GRM1, GRM7, GTF2H1, GZMA, H2AC13, H2AC15, H2AC17, H2AP, H2BC12, H3C1, H4C2, HAND1, HMHB1, HOXA2, HPCAL4, HS2ST1,
HUWE1, HYOU1, IDI2-AS1, IER3, IFNA6, IGH, IL22RA1, IL3, INCENP, INSL6, ITGB3, ITGB5, JUNB, KAT8, KBTBD4, KCND2, KCNIP1, KCNJ14, KCNJ4, KCNQ3, KIR3DX1, KLF1, KLRB1, KRT23, KRT84,
LAD1, LIMS3, LINC00328, LLPH, LMAN1L, LOC100130741, LOC100507164, LOC145678, LRCH1, LRCH3, LRP8, LTK, LY6G6E, MAGEA11, MAGEC3, MAP3K5, MCCC1, MED12, MEGF8, MIA2, MRE11, MRPL20, MSANTD2, MTHFR, MYF6,
MYL6B, MYO19, MYOF, NAALADL1, NCAPD3, NCOR1, NDST3, NDUFAF4, NECTIN3, NEUROD6, NGF, NIN, NKRF, NPAS2, NPY2R, NRG2, NT5C2, NT5E, NUFIP1, NUP54, OCLM, OR52A1, OR5I1, OSBP, OTUD4,
OTUD7B, PCDHA2, PCIF1, PCNP, PGRMC1, PHLDB1, PI4KB, PLEKHA5, PPFIA4, PRKG2, PRR16, PSG11, PSMD11, PTPRH, PXN, RAB3A, RAB8B, RAD9A, RBM34, REPIN1, RFX3, RIMS1, RNF138, RNF41, RPAP3,
RPH3A, RPL3L, RPL9, RPS10, RRH, RRP15, SARS1, SCARA3, SCG3, SCNN1G, SCRN3, SETD4, SLC14A2, SLC18A1, SLC23A2, SLC35G2, SLC5A5, SLC67A1, SLC9A7, SLCO1A2, SMAD4, SMAD9, SOD2, SPACA1, SQSTM1,
SRPK1, SRRM2, ST7L, ST8SIA2, ST8SIA3, STK25, STK3, STOML1, STX6, SUOX, SUZ12, TAF1C, TAF2, TAF5, TBC1D10B, TBC1D15, TCP10L3, TECTA, TEX11, TFDP2, THAP3, TIPRL, TMC7, TMEM248, TOPBP1,
TOR1A, TPPP3, TRDN, TRIM46, TSSK1B, TUBB1, TWF1, UBA6, UBE2D2, UBE3A, UBR4, UBR5, UGT8, UNC5C, UNC93A, USH1C, UTP18, ZCCHC14, ZFP37, ZNF174, ZNF280B, ZNF385D, ZNF518A, ZNF711, ZSCAN32

Set: DDR1 knockdown 96h HCC515
